RIMS4
Homo sapiens, Harmonizome dataset CM4AI KOLF21J CRISPRi Gene Perturbation Atlas

regulating synaptic membrane exocytosis 4.  (NCBI Entrez Gene Database, 140730)

Set type: gene perturbation
Association: gene-gene perturbation associations by differential expression of gene A following perturbation of gene B
Measurement: gene expression by RNA-seq

Increased expression (271):
TFAP2E TNFRSF6B SFRP5 NXPH4 MDGA1 NXPH3 CDNF ABCB1 CASR MLANA PPP1R14C BTBD18 OR2F1 OR9Q1 SLC14A1 S100A14 PKHD1L1 GPR85 NPFFR1 CDH15 ADAMTS9 HGD GPR68 LHX9 SYT5
CCDC170 CSP2 SPON2 CLRN1 RIPK2 CHST5 MISP3 GGTA1 TRHR MEIS1 HPGD ATXN7 CYP3A4 OR2A7 SRL C10orf67 HLF SRMS SLC5A7 OR2AJ1 FAM178B NR1I3 CLDN9 MTNR1B DPPA3
PCDHA7 SCRG1 RGPD3 RTCA IZUMO4 FAM167A TMEM70 IZUMO3 UNC13C NOD2 RRAD PROB1 SKOR2 OR2AG1 NANOS2 PAX7 OLIG1 MFAP4 GIMAP1 CHRM1 CD19 TAL2 RGL4 CDKN2B HAUS1
ARHGEF15 SERF1A TCAF2 MAGEA2 FOXA2 MYCT1 SPMAP1 UNC93A AVPR1B CLDN18 MYH7 ADGRG7 ACER1 SPI1 STX17 FMO1 FOXN4 PDF USP45 OTOF HAO2 ZC3H11C PVALEF SMIM31 SERTM2
TENT5D TERB2 SPACDR PCARE CPLANE2 CCDC198 SEM1 ERVW-1 PIRT TMEM196 TMEM190 MSH6 ARHGAP17 RBM44 CATSPERT S100G CCR8 MYOC C1QTNF1 PODXL GHRHR MYH13 GDF15 SHC4 WNT9B
GC XKRX TBX10 ABCA8 CNGA4 TXNRD2 CSF3 SMCP SMC3 METTL9 BEST3 CCDC102A MTMR3 GNG8 EVPLL CCDC185 CCDC179 BCO1 ISL2 COL17A1 P2RX2 EGR2 COPS3 CHRNA1 LRRC15
MCCD1 FAM209A AURKC APOD IL17REL FNDC8 CLC RNF112 ZNF541 AQP6 QNG1 CDHR4 EDF1 ZC3H11D C8B SLC38A3 SERPINB3 FAM151B OTULIN LMX1B ACSS1 TTC29 VMO1 NR1D1 SIDT1
ART1 ITGA8 HIGD2B MESP1 ITGB3 IGSF8 GLRB RASL11A CYP2A6 MORN5 PDGFC IP6K3 TMEM31 HNRNPA1 ITGAM CD80 OR6B1 CORIN NEUROD4 CYP3A43 TMPRSS13 THEM5 CYP2W1 FAM227A NAT16
PURB VTCN1 FUT3 CEP72 RASGRF2 ZNF485 CRYGA PTK6 SLC37A2 BMP5 LDHC LVRN NMUR1 EVPL CFAP54 OR6J1 STRN GPR78 TPH1 BTBD16 FZD1 SULT2B1 PLET1 PTGS1 MANBAL
NTSR2 TBC1D28 TMEM150B WDFY4 TBC1D26 PSORS1C1 NQO2 MORF4L1 LDB3 FUBP1 WNK4 CHIC1 SSBP4 PRKACB GORAB SFI1 AASS C6orf120 LMNA SCO1 CMTM6 FBXO15 TLN2 SMDT1 DNAAF2
KBTBD2 BAZ2B RIF1 ZNF226 TRA2B XRN2 RAD51AP1 ZNF385B STMN1 PABPC4 PTPRD PHF21A ZNF692 TXNIP DUOX1 ADAR NDUFC1 CEP57L1 THUMPD1 STAC RPL30

Decreased expression (102):
ZNF442 MICALL2 UNC80 MRC2 PNMA6A ABCG2 OR4D1 ACLY GALNT12 ZNF792 PROX1 PCDH19 CCN3 KIAA2012 SREBF2 SERPINF1 UBE2O PLXNA2 FAM110D GPR34 IL18R1 NR4A2 LHX1 DEAF1 GRM2
MOGAT1 DUSP15 NR2C1 SLC45A3 LIPI CLTB ENPP4 PARP9 SCN7A DGAT2L6 AZGP1 LECT2 IQCE TRIL BLM GPR20 TRAF1 SACK1F NRCAM ATP6V1E2 FOXP2 CCDC159 DNAJB13 UBE3C TCEA3
SYN3 TSLP TEX10 CDHR2 CNGB3 ADAM7 AFAP1L1 ATP10B NGB MORN3 AHSG NPC2 OR2H2 RPP14 SMPD1 MAPK11 AAK1 GALM THOC2 THEMIS2 TCF7 APCDD1L RPS5 TARS2 ADAMTS8
SUGP2 FIRRM FBXO28 MYPOP CCBE1 MCM2 SLC22A2 DFFB SHBG PCDHB14 CNNM2 SFMBT2 B3GNT5 IQSEC2 SLC60A2 DPY19L2 SYT12 KLHL42 BLOC1S3 LEAP2 PRAM1 C1orf87 LYNX1 CHRNA9 PCP4L1
DLC1 PRELID3B
